Organism: Homo sapiens
Source: Harmonizome dataset LINCS L1000 CMAP Signatures of Differentially Expressed Genes for Small Molecules
Set type: small molecule perturbation
Association: gene-small molecule associations by differential expression of gene following small molecule perturbation
Measurement: gene expression by L1000 assay

Increased expression (59):
1060P11.3 ADAM9 ALDH3A2 ANXA1 ANXA4 BASP1 C5AR1 CAMK2N1 CCND2 CD24 CD44 CEACAM6 CFD CLC CYBB DDX17 DDX3Y DEFB1 EIF1AY ERBB2 ETV5 FCGBP FYN FZD5 GZMA
HMGA2 HNMT JAG1 JCHAIN KCNMA1 KDM5D KRT19 LEFTY1 LGALS3 LGALS4 LXN MAFB MAFF MEIS1 MS4A1 MTSS1 NAMPT NPDC1 NT5E OLFM4 PTGER4 QPCT RIN2 RNASE4 RPL36
RPS4Y1 S100A11 SALL1 SAT1 TIMP1 TSPAN4 TSPAN8 VEGFA WSCD1

Decreased expression (20):
- AQP1 (aquaporin 1 (Colton blood group))
- COL10A1 (collagen type X alpha 1 chain)
- COL5A1 (collagen type V alpha 1 chain)
- CRYAB (crystallin alpha B)
- DUSP1 (dual specificity phosphatase 1)
- FBN1 (fibrillin 1)
- FGG (fibrinogen gamma chain)
- FOS (Fos proto-oncogene, AP-1 transcription factor subunit)
- HOXC6 (homeobox C6)
- IFIT1 (interferon induced protein with tetratricopeptide repeats 1)
- JADE2 (jade family PHD finger 2)
- NAT1 (N-acetyltransferase 1)
- NEFH (neurofilament heavy chain)
- NNMT (nicotinamide N-methyltransferase)
- PBK (PDZ binding kinase)
- PDZK1 (PDZ domain containing 1)
- PLK1 (polo like kinase 1)
- POSTN (periostin)
- PPP1R13B (protein phosphatase 1 regulatory subunit 13B)
- XIST (X inactive specific transcript)

Gene list: BRD-K04887706_AKT-inhibitor-1-2_SKBR3_24_h_1.11_um
